DYNLRB1
Homo sapiens, Harmonizome dataset LINCS L1000 CMAP CRISPR Knockout Consensus Signatures

dynein, light chain, roadblock-type 1. This gene is a member of the roadblock dynein light chain family. The encoded cytoplasmic protein is capable of binding intermediate chain proteins, interacts with transforming growth factor-beta, and has been implicated in the regulation of actin modulating proteins. Upregulation of this gene has been associated with hepatocellular carcinomas, suggesting that this gene may be involved in tumor progression. Alternative splicing results in multiple transcript variants. Pseudogenes of this gene have been defined on chromosomes 12 and 18. [provided by RefSeq, Aug 2013] (NCBI Entrez Gene Database, 83658)

Link: https://ncbi.nlm.nih.gov/gene/83658
Set type: gene perturbation
Association: gene-gene associations by differential expression of gene A following perturbation of gene B
Measurement: gene expression by L1000 assay

Increased expression (248):
LCN2, IFI27, MT1X, XIC, MAGEA3, MT1E, ANXA1, BAMBI, AREG, PLK2, GPRC5A, CXCL8, SERPINB2, SMURF2, ALCAM, KRT14, ASNS, RHOB, HSPA1A, CXCL2, ATF3, S100A11, SMS, IFT20, MSRA,
CCL20, WIF1, PEA15, TUBB2A, ENC1, CSRP3, ATP6V1D, MT1H, RRAGD, MT1HL1, MT1F, BIK, GOLT1B, CAST, TIMM22, JPT1, ANXA3, HTRA1, CKS2, MNAT1, SYT1, SKIC8, PTP4A1, KRT15, CSTA,
MT1G, CSRP1, CRYAB, SAT1, CXCL13, MAGEA12, HSPH1, KRT18, IFITM2, CASP4, ZNF277, MICAL2, HMOX1, PPP2R3C, PRKAR2B, HSPB1, FABP5, S100P, KDELR3, ATP5MJ, TM4SF1, CRYM, H2BC5, ISG20, TSPO,
CCNG2, BAX, DLST, PON2, S100A9, RGS4, DUSP1, F2RL1, DHRS2, TGIF1, PALLD, TIPARP, AP1S1, KLHL24, TFPI2, IER5, IFI6, UPP1, PJA1, OAT, KRT5, GNG11, TAX1BP3, KRCC1, ORC5,
HPRT1, SLC12A2, CTSB, AKAP12, ARL4A, CHIC2, BUD31, CSRP2, FAR2, RGS2, MAP1LC3B, CEBPD, WASHC3, HIRA, TP53I3, NOTCH2, SGCE, IGLL1, MT2A, KRT13, MYL12B, SYNE1, ARHGEF2, CCNA2, LRRC17,
SPRR3, RNASE1, CAPZA2, RALA, PCTP, TRIM29, CD38, CCK, TNFAIP1, OAS2, FEZ1, SPP1, TEX30, BASP1, APOD, FIS1, COBL, EDN1, IFITM1, AGR2, CNTN1, WASF1, SLC38A1, OLFM4, UAP1,
PDAP1, H2AC8, LGALS1, CSGALNACT1, AP2B1, ARPC1B, MLF1, RAB9A, COG5, ZNF410, RCAN1, TRIM22, GPR137B, NIPSNAP1, SELL, ACP5, PHYH, AKR1B1, PHLDA1, RPS27L, ADAM9, IER3, ZNF652, RHOBTB1, DNM1L,
AOC1, PENK, CD59, BPGM, IL1RN, SEC61G, ZBED2, S100A8, OPN3, GJA1, CD9, REEP5, GABRP, CXCL1, SRPK2, GOLGA7, BET1, TMEM106B, CTTN, ANXA2P2, RPP38, GLRX2, CD69, STXBP6, MAFF,
FBXL5, BCL2A1, ATP6V1F, IL1R2, RIT1, PDP1, WDR41, RNF167, GPNMB, ACOT9, BUD23, TSPAN1, TST, NSG1, STYXL1, IFRD1, IL1A, SEM1, EGR1, PMAIP1, AUTS2, NOTCH1, LY96, RNF6, SNCA,
MRPL40, TRIP6, ADIRF, NAT1, INPP1, TBL2, SRGN, ISG15, NAV3, RAD23B, RND3, NMRK1, DACH1, FKBP11, ATP5MF, GPM6B, LTBP2, GALNT1, SOX9, ROPN1B, MAGEA1, PTGER4, FXYD3

Decreased expression (250):
RPS4Y1, DNAJA3, KDM5D, NVL, CNPY3, OBSL1, REEP1, CA2, TIMP3, PBX3, PFKL, P4HB, SELENOP, SOX11, CALML5, PER3, HNRNPA3, NINL, ACKR3, ZNF395, PKD1P1, TGFBR3, PTGER3, SPRED2, BMP2,
RET, GRB7, MYBL2, AKR1C2, MEN1, ARNT2, STEAP3, CXCL14, RNF128, SOWAHC, PTP4A3, SEPTIN10, RGS5, GPC3, AKR1C1, HSD17B2, EEF1A2, RFNG, APOA2, BMPR1A, FZD5, SCGB1D2, HELLS, NPY1R, SFTPB,
SLC25A1, VANGL1, C3, PNN, MOXD1, KRT2, HNMT, SLC29A1, DMD, SETBP1, GAL, ZMIZ1, ARID1A, CCNL2, SCNN1A, ACADVL, ADAM28, ADAMTSL3, GPX3, SLC24A3, NID1, L1CAM, DHCR7, PPT2, CXCL9,
CD40, PLN, ICMT, RPL10, SPRY4, PCGF2, FNBP1, CPE, SCUBE2, NFASC, KIF13B, UCP2, IRAK1, SCD5, HBB, RUFY3, FASN, ENO2, FUBP1, NPIPA1, BHLHE41, PPFIBP2, GRB14, IDH3B, ISL1,
GAPDH, CHKB, SPON1, SKIC2, GABRE, SLIT2, DTX4, PLCE1, GPAA1, RBPMS, SLC23A2, MST1, PDZRN3, TMEM255A, XPO7, LGR4, DHFR, ABCC3, INSM1, SFTPA2, HOXB6, A2M, GOLGA8A, SERPINA3, TARDBP,
RBMS1, FOXM1, PYGB, FBXO21, TSPAN8, DSC1, BEX1, PBX1, RREB1, DPYSL3, LIG1, HOMER2, RTN1, CD1E, SUMO3, KANK2, DBN1, PAXBP1, ITPR3, SCGB2A1, ARHGEF10, NELL2, MXRA5, CSDE1, SUCLG2,
POSTN, SNHG14, CELSR1, DKFZP586I1420, COL4A5, ANOS1, SERPINA1, EIF1AY, PRP4K, TGFB1, SNRPA, ZMYND8, C14orf132, GSTT1, DEGS1, PRDX2, ARL5A, LORICRIN, VWA1, MCM3, MTDH, AOC3, PGS1, MLEC, INAVA,
VEGFA, ZNF512B, C7, RCAN2, ANXA10, KHDRBS3, CSAD, HNRNPH3, INSR, HOOK2, CTSV, CPVL, CD99, PITX1, DHDDS, USP7, WDR7, TMEM51, WT1, ASPN, AHSG, MAN2A1, APLP2, PDZK1, PTCH1,
LTBP4, PTPN3, PAFAH1B3, ADCY1, GCH1, VCP, SLC20A1, GINS1, MEIS2, SLC19A1, ENTPD6, FARP1, DES, CCN3, RAMP3, GPRC5C, TXLNA, PSIP1, PDLIM3, SPEN, ITPRID2, CD8A, FBXO28, LGALS13, TLCD3A,
COL3A1, MYO1D, SRSF6, PIEZO2, PLLP, MAP7, JAG1, SRSF4, ADH1B, PON3, SEZ6L2, SNX5, ESR1, FANCG, CX3CR1, MATN2, PLEK, EFNA5, FKBP4, PTGIS, BCLAF1, CEBPA, ATP1A1, SLC39A6, CALCA
